Gene list: Pralsetinib_NCI-H1573
Species: Homo sapiens
Database: Harmonizome dataset Tahoe Therapeutics Tahoe 100M Perturbation Atlas
Description: Pralsetinib perturbation in NCI-H1573 cell line (Tahoe Therapeutics)
Set type: drug perturbation
Association: gene-drug perturbation associations by differential expression of gene following drug perturbation
Measurement: gene expression by RNA-seq

Increased expression (100):
- MYOF (myoferlin)
- PDE4D (phosphodiesterase 4D)
- HSP90AA1 (heat shock protein 90 alpha family class A member 1)
- SEMA3C (semaphorin 3C)
- LOC112694756 (uncharaterized LOC112694756)
- EGFR (epidermal growth factor receptor)
- PM20D1 (peptidase M20 domain containing 1)
- SLTM (SAFB like transcription modulator)
- ENO1 (enolase 1)
- GRAMD1B (GRAM domain containing 1B)
- NR3C1 (nuclear receptor subfamily 3 group C member 1)
- CEACAM6 (CEA cell adhesion molecule 6)
- PITPNC1 (phosphatidylinositol transfer protein cytoplasmic 1)
- HSP90AB1 (heat shock protein 90 alpha family class B member 1)
- THSD4 (thrombospondin type 1 domain containing 4)
- CEMIP (cell migration inducing hyaluronidase 1)
- TBC1D22A (TBC1 domain family member 22A)
- ASPH (aspartate beta-hydroxylase)
- DOCK5 (dedicator of cytokinesis 5)
- RNF213 (ring finger protein 213)
- IMMP2L (inner mitochondrial membrane peptidase subunit 2)
- LOC102724023 (glutamine amidotransferase class 1 domain containing 3B)
- ARIH1 (ariadne RBR E3 ubiquitin protein ligase 1)
- NEDD4L (NEDD4 like E3 ubiquitin protein ligase)
- EIF2AK2 (eukaryotic translation initiation factor 2 alpha kinase 2)
- HSPA8 (heat shock protein family A (Hsp70) member 8)
- ELL2 (elongation factor for RNA polymerase II 2)
- NPAS2 (neuronal PAS domain protein 2)
- CCSER1 (coiled-coil serine rich protein 1)
- LRBA (LPS responsive beige-like anchor protein)
- NFE2L2 (NFE2 like bZIP transcription factor 2)
- MYH9 (myosin heavy chain 9)
- DYNC1H1 (dynein cytoplasmic 1 heavy chain 1)
- SMYD3 (SET and MYND domain containing 3)
- LMO7 (LIM domain 7)
- RAD51B (RAD51 paralog B)
- ABL2 (ABL proto-oncogene 2, non-receptor tyrosine kinase)
- INTS6 (integrator complex subunit 6)
- SMAD3 (SMAD family member 3)
- LDHA (lactate dehydrogenase A)
- ZNF638 (zinc finger protein 638)
- DSCAM (DS cell adhesion molecule)
- HIVEP2 (HIVEP zinc finger 2)
- PGK1 (phosphoglycerate kinase 1)
- MYO1E (myosin IE)
- EXT1 (exostosin glycosyltransferase 1)
- NFKB1 (nuclear factor kappa B subunit 1)
- SIK3 (SIK family kinase 3)
- ZSWIM6 (zinc finger SWIM-type containing 6)
- SAMD4A (sterile alpha motif domain containing 4A)
- CXCL8 (C-X-C motif chemokine ligand 8)
- KCNMA1 (potassium calcium-activated channel subfamily M alpha 1)
- PABPC1 (poly(A) binding protein cytoplasmic 1)
- EFNA5 (ephrin A5)
- SP100 (SP100 nuclear body protein)
- HSPD1 (heat shock protein family D (Hsp60) member 1)
- FNDC3B (fibronectin type III domain containing 3B)
- DST (dystonin)
- DSPP (dentin sialophosphoprotein)
- GPHN (gephyrin)
- PDLIM5 (PDZ and LIM domain 5)
- IRS2 (insulin receptor substrate 2)
- AKAP13 (A-kinase anchoring protein 13)
- AGAP1 (ArfGAP with GTPase domain, ankyrin repeat and PH domain 1)
- BMP6 (bone morphogenetic protein 6)
- RPLP0 (ribosomal protein lateral stalk subunit P0)
- TANC2 (tetratricopeptide repeat, ankyrin repeat and coiled-coil containing 2)
- NSUN6 (NOP2/Sun RNA methyltransferase 6)
- TUG1 (taurine up-regulated 1)
- LANCL2 (LanC like glutathione S-transferase 2)
- MACF1 (microtubule actin crosslinking factor 1)
- MAP7 (microtubule associated protein 7)
- HERC4 (HECT and RLD domain containing E3 ubiquitin protein ligase 4)
- SHANK2 (SH3 and multiple ankyrin repeat domains 2)
- GPC6 (glypican 6)
- FNDC3A (fibronectin type III domain containing 3A)
- NR4A3 (nuclear receptor subfamily 4 group A member 3)
- HOMER1 (homer scaffold protein 1)
- B2M (beta-2-microglobulin)
- STAT1 (signal transducer and activator of transcription 1)
- ETS1 (ETS proto-oncogene 1, transcription factor)
- ITPR2 (inositol 1,4,5-trisphosphate receptor type 2)
- CYP24A1 (cytochrome P450 family 24 subfamily A member 1)
- EIF4A2 (eukaryotic translation initiation factor 4A2)
- RPS12 (ribosomal protein S12)
- PIK3R3 (phosphoinositide-3-kinase regulatory subunit 3)
- RPS3 (ribosomal protein S3)
- JMJD1C (jumonji domain containing 1C)
- KTN1 (kinectin 1)
- DAPP1 (dual adaptor of phosphotyrosine and 3-phosphoinositides 1)
- CABLES1 (Cdk5 and Abl enzyme substrate 1)
- TXNRD1 (thioredoxin reductase 1)
- NAP1L1 (nucleosome assembly protein 1 like 1)
- ATP11A (ATPase phospholipid transporting 11A)
- LGALS12 (galectin 12)
- RERE (arginine-glutamic acid dipeptide repeats)
- BZW1 (basic leucine zipper and W2 domains 1)
- DOCK1 (dedicator of cytokinesis 1)
- CAPZA2 (capping actin protein of muscle Z-line subunit alpha 2)
- SOD2 (superoxide dismutase 2)

Decreased expression (100):
ERO1A NDRG1 TMSB10 EGR1 GAPDH GPRC5A TMEM165 PKM LAMC2 RAB1A CES1 PHLDA1 RBPJ CAMTA1 ACTG1 HDLBP P4HB WASF2 SEC31A HSPA5 PTPRM HMGA1 NDE1 LAMB3 PTGS2
MARF1 PPIB CST3 PATJ CD55 AGR2 WDR45B ARL5B GNPDA1 KRT7 RICTOR HSP90B1 AKR1C1 GORASP2 P4HA1 BLZF1 CDCP1 S100A10 RAP1B KCMF1 FLNB ADAM17 ARF4 POLR2A BAZ2A
SUCO SRP54 RNMT AHNAK SREBF2 FTL MAP1LC3B DUSP5 CCNL1 PLEC SPCS2 CCNK HILPDA KDM5B ARPC2 F11R SCD RPL34 RAB27B HOOK2 KDM2A MINDY2 PTPN12 EMP1 CCND1
MXI1 COPB2 JUP HM13 KANSL1 TM9SF3 CCNI SEC24A ACBD3 LRRFIP1 TPD52 ATG14 MXD1 CD99 PDIA3 NPC1 SMIM14 SEC24D RCOR1 ZFC3H1 UVRAG ASH1L RPL35A PERP RIOK3
